Organism: Homo sapiens
Source: Harmonizome dataset LINCS L1000 CMAP Signatures of Differentially Expressed Genes for Small Molecules
Set type: small molecule perturbation
Association: gene-small molecule associations by differential expression of gene following small molecule perturbation
Measurement: gene expression by L1000 assay

Increased expression (26):
NTS, FSTL1, CXCL5, HMGCS1, VIM, CSTA, SERPINB6, PLCB4, PLAAT3, QPCT, TSPAN8, CCNG2, S100P, ALDH1A1, OLFM4, LDHB, WDTC1, APOD, AGR2, SERPINE2, NPY1R, CXCL1, NID2, MATN2, SLC24A3,
QSOX1

Decreased expression (21):
- PODXL (podocalyxin like)
- TKT (transketolase)
- ATP1A1 (ATPase Na+/K+ transporting subunit alpha 1)
- DHRS3 (dehydrogenase/reductase 3)
- TCFL5 (transcription factor like 5)
- ENO1 (enolase 1)
- S100A7 (S100 calcium binding protein A7)
- LARP1 (La ribonucleoprotein 1, translational regulator)
- BHLHE41 (basic helix-loop-helix family member e41)
- ARHGDIA (Rho GDP dissociation inhibitor alpha)
- IFRD2 (interferon related developmental regulator 2)
- PLEC (plectin)
- MYBL2 (MYB proto-oncogene like 2)
- RSL1D1 (ribosomal L1 domain containing 1)
- POSTN (periostin)
- SELENOP (selenoprotein P)
- TAGLN2 (transgelin 2)
- EIF4G1 (eukaryotic translation initiation factor 4 gamma 1)
- ATAD2 (ATPase family AAA domain containing 2)
- YIPF5 (Yip1 domain family member 5)
- UCP2 (uncoupling protein 2)

Gene list: BRD-K60511616_-666_MCF7_6.0_h_10.0_um
